Organism: Homo sapiens
Source: CM4AI KOLF21J CRISPRi Gene Perturbation Atlas, Harmonizome

Up-regulated genes (228):
AANAT, ABCC9, ACRBP, ADAM2, ADAM20, ADRA2B, AFG3L2, AGXT2, AHNAK2, AIFM3, AKR1B15, AMN, ANKRD37, ANO3, ANXA1, ANXA10, AOC3, APEX2, APLN, AQP1, ARMCX6, ARSA, ART3, AS3MT, ASCL5,
ASTN1, ATP4B, BAHCC1, BFSP1, C16orf78, C1orf202, C20orf144, C2orf72, C9orf152, CA7, CABCOCO1, CABP4, CACNA1B, CALHM1, CALHM2, CAMK2B, CAV2, CCDC152, CCDC163, CD226, CDH10, CDHR2, CELA2A, CHRNB3, CLCF1,
CLEC6A, CLIC3, COA6, COL20A1, COL26A1, COMP, COXFA4L2, CPSF1, CRYBA4, CRYGB, CUEDC1, CXCL2, CXXC4, CYP4F3, DEGS2, DHCR7, DR1, EFCC1, ENHO, FADS6, FAM131B, FAM181B, FAM20B, FAP, FNDC7,
FOXA1, FOXP2, GAPDHS, GDF15, GNG8, GNRH1, GPR150, GPR75, GRAP2, GSDMA, H3C4, HAPSTR2, HCN2, HIC1, HKDC1, HPD, HRH1, HSD17B13, HSPB9, ICOS, IFIT1B, IL40, IL6, INHBC, INSL6,
ITGAL, KCNJ8, KCNV1, KIAA1755, KLF5, LCN12, LENEP, LGALS2, LITAFD, LMX1A, LOC122539214, LRRC38, LRTM3, LTB4R2, LY6H, LY96, MAP1LC3C, MAP7, MC5R, MCEE, MCHR1, MEP1B, MS4A15, MS4A4E, MTLN,
MUC16, MUCL3, MYO7B, MYOM2, MYZAP, NEUROD2, NFE2L1, NIPAL4, NIPSNAP3B, NKAPL, NLRP5, NLRP7, NOS2, NOTUM, NPIPB6, NPPA, NPPC, NRDC, NUB1, NUTM2A, NWD2, OR2A25, OR2AG2, OR3A1, OSBP,
OSTN, OVOL1, P2RY8, PAFAH1B3, PARG, PARVG, PAX4, PCDHGA12, PHOX2A, PIGP, PLA2G2C, PMEL, PNPLA1, POU2F2, PPEF2, PPP2R5E, PRMT6, PRPF4, PRRT1, PRSS51, PTGS1, RAPSN, RBFOX2, RCE1, RDH16,
RGS8, RHOXF1, RNF222, ROBO4, ROPN1B, RRH, RSAD2, RSPH1, SAFB, SFTPD, SI, SIGLEC11, SIGLEC15, SLC25A52, SLC37A2, SLC46A3, SLC5A9, SMPD1, SPINK9, SSC5D, SSTR1, SV2C, SYTL4, TAS2R60, TBX6,
TGFB3, TGM4, TLR7, TMEM119, TMEM190, TMOD4, TNIP1, TPRG1L, UBA7, UGT1A8, UPB1, UPK2, UPK3BL2, UQCC4, VMP1, VSIG1, VSIR, YIPF7, ZAR1, ZFP36L2, ZIM2, ZNF285, ZNF432, ZNF524, ZNF532,
ZNF582, ZNF618, ZNF816

Silenced gene: KIF21A
